conessine-4777
Homo sapiens, Harmonizome dataset CMAP Signatures of Differentially Expressed Genes for Small Molecules

Set type: small molecule perturbation
Association: gene-small molecule associations by differential expression of gene following small molecule perturbation
Measurement: gene expression by microarray

Increased expression (99):
AAGAB, ABCB9, ACSF2, ACSL4, ADAMTS13, AHNAK2, ALOX15, ALS2CL, AMPD3, AP2S1, ASAP3, B3GNT2, BEGAIN, BTRC, BUB1, CALCA, CAMK4, CARD9, CCL19, CDK17, CEBPD, COPZ2, COX6A2, CRMP1, DDIT3,
DENND4A, DMBT1, DNAJC4, EFNA3, EPHA1, EPOR, FER, FHL1, GCNT4, GDF5, GHRHR, GIT2, GPER1, GPNMB, GPR153, GPRIN2, GRIN1, HDAC5, HOXA10, HOXA4, ID4, IFT27, IGF1R, IL6ST, IRF4,
KDM4B, LAMC2, LILRB3, LIMK2, LPCAT3, MAGEA12, NCOA2, NXPE3, ODAD2, PARP11, PDC, PDE3B, PIK3IP1, PML, PRM1, PRSS3, RABEP2, RALGAPA1, RBMS2, S100A8, SERGEF, SERPINI1, SFI1, SIGLEC9, SLC12A4,
SMAD5, SMARCA2, SRF, SRSF1, STS, SUGP1, SYNGR1, SYT11, TBL1Y, TBX5, TCF4, TCP10L3, TCP11L1, TGFBR3, TGM2, TMEM242, TNKS, TRIM2, TTC12, VIPR1, WDR59, WNT16, XCL1, ZNF675

Decreased expression (100):
ABHD14A, ACAD8, ACTR3B, ADAP2, ANKEF1, ANTKMT, ARMC7, CA11, CCNJ, CDH3, CORT, DDA1, DEPDC1, EIF2S3, EIF5A2, EMD, ERN2, ERO1A, FAM30A, FGF23, FKTN, FOXRED2, GARRE1, GLI3, GTF2F2,
GUCY1B2, H1-0, H2AC13, H2BC10, H4C3, HSPA1L, HYAL2, IFI6, IL15RA, IRF2BP1, ITGA2, KMT5A, LOC202181, LRCH1, MANBA, MAST3, METTL2B, METTL8, MFAP2, MFHAS1, MGC12488, MON1B, MRPL41, MSANTD2, MTERF4,
NDRG1, NR1H2, OPA3, OR7E156P, OTUD3, P2RY6, PALS2, PDGFRL, PGPEP1, PPIP5K1, PRKAB2, PRKRIP1, PRRG1, PTTG1IP, RAC3, RAD9A, RPL23AP32, RPS6KC1, SASH1, SAYSD1, SEMA4D, SGK1, SHCBP1, SLC36A1, SLC46A3,
TANC2, TAOK1, TCTN2, TDRD7, TGFB1I1, TMEM39B, TMUB2, TNFRSF11A, TRABD, TRIM5, TTBK2, TTLL1, TUT1, UGGT2, VPS35L, ZBTB48, ZNF211, ZNF254, ZNF324, ZNF428, ZNF432, ZNF665, ZNF747, ZNF767P, ZNF862
